Pasireotide (acetate)_PANC-1
Homo sapiens, Harmonizome dataset Tahoe Therapeutics Tahoe 100M Perturbation Atlas

Pasireotide (acetate) perturbation in PANC-1 cell line (Tahoe Therapeutics)

Set type: drug perturbation
Association: gene-drug perturbation associations by differential expression of gene following drug perturbation
Measurement: gene expression by RNA-seq

Increased expression (100):
AKAP12 SFTPA2 YBX1 SUPT5H MT2A RPS12 RPS6 EEF1A1 MYH9 NPM1 SERPINE1 EIF3A MKI67 CENPF RPS3 ZFP36 RPS8 RPS2 HNRNPA2B1 KTN1 TPM3 RPLP2 APLP2 HSP90AB1 ANKRD11
SAMD4B DNAJC5 RPL23 EEF1G ITGA2 RPS17 RPS19 RPL3 HSPA8 UACA RPL37A HSPA9 ASPH GOLGB1 GOLGA4 LUC7L3 SPTBN1 RPL12 RPL21 MSN RPL11 HNRNPH1 TPX2 RPL36 NFE2L1
BRD2 INTS6 B2M RPS23 RRM2 ARHGAP29 GARS1 RPL26 EIF4B EPB41L2 RPS4X HSP90AA1 EIF5B WWTR1 FXR1 CKAP5 ZCCHC7 YBX3 DSCAM RPL19 DST PRRC2C ARHGEF12 RPL32 FNDC3B
DNMBP CCDC88A NOLC1 VEGFA ZNF146 PAF1 VMP1 EIF4G1 PNISR SMAD3 PRPF40A SRRM1 RPL8 RSF1 SMYD3 SON SET EPRS1 AHNAK HIVEP2 ATRX OGA RPL28 MTHFD2 ACTN4

Decreased expression (100):
VIM, GAPDH, SCD, ERRFI1, PTMA, RPS16, ACTG1, CTSD, HSPA5, KCNMA1, TMEM123, KPNB1, TRIO, ERO1A, S100A6, HSPG2, RPLP0, ANXA2, SEMA4B, HSP90B1, VDAC1, LOC112694756, RPS24, SLC35F3, RNF220,
CD44, LDHA, CD109, MYOF, ATG7, DIAPH2, EGFR, HMGA1, TANC2, TUBB, IRF2BP2, GNB1, FTL, PHLDA1, HMGA2, KCNQ5, AFAP1, RAP1B, RIGI, PPARG, PGK1, ZMYND8, TM4SF1, HIVEP3, RASAL2,
GNPDA1, EEPD1, ODF2L, VCL, NF1, EXT1, SLC16A3, MYADM, EHBP1, IARS1, MEF2A, RAB7A, RPL27A, LMNA, CAVIN1, KDM3A, REEP3, SLC25A36, SDK1, RPL39, ACTR2, NHSL1, HNRNPK, FHL2, ENO1,
CD164, ARHGAP26, BMAL2, ELL2, H1-0, KHDRBS1, CD59, CCND1, ITGB1, THSD4, STXBP5, FBXO17, ABLIM1, MYO1E, ARF1, KRT19, NPAS2, MYL12A, PTPN14, TNS3, SBF2, IMMP2L, SLC5A3, PRSS23, BIRC3
